NEUROG3 OE MOUSE GSE3653 CREEDSID GENE 1658 UP
Mus musculus (genes given as human orthologs), ChEA3 benchmark signatures

Content: genes that go up after a single transcription factor is knocked out, knocked down or overexpressed (GEO study)

Genes (264):
LGALS1, CALR, RPL22, CCT6A, YTHDF2, LPP, SFPQ, ARID1A, EIF3E, RPL4, CCNG1, DCAF12L1, RPL15, TRIM28, ENC1, SRRM2, RPL23, SERP1, S100A6, TJP1, UBA52, PDCD10, CCT5, BEX4, AMD1,
TAB2, RPL27, EIF1, SALL4, ZWINT, PPP2CA, CTNNB1, CUL4B, STRN3, RAC1, ACTA2, G3BP2, RPL23A, WDR77, TPM4, CCN2, CXXC5, CST3, MYL12A, TAGLN, SRSF2, EIF3I, RAN, VCL, VIM,
NDUFB11, RPL35, LARP4B, CALD1, SSR3, NOCT, SPTAN1, NUDT4, EIF3G, HSPA5, LASP1, RPS26, TCEAL9, RBMXL1, HNRNPAB, PPRC1, NR1I4, CSNK1A1, CTNNA1, PRTG, TMSB4X, LPAR6, EI24, TMEM88, ASF1A,
EIF3A, ARPC2, PCBP2, EIF2S1, CTBP2, CD164, ABRACL, TIMM23, H3-3B, RHEB, F2R, IGFBP2, EOMES, SLC2A3, MORF4L2, F2RL1, RAB5A, RAP1A, RTN4, PLIN2, TCEAL8, ERO1A, CLPTM1L, SEM1, PTPN12,
FKBP9, RPS14, S100A10, RPL26, GDI2, PSMC2, CDK8, PROM1, TPT1, RAP1B, YTHDC1, GNAS, UBC, SFR1, DNAJA1, SRSF3, KRT8, FGF5, AKAP12, NUDCD2, CITED2, COP1, AMMECR1L, TUBA1B, RBM7,
RPS28, MAPK1IP1L, MAT2A, THBS1, SMAD4, OCIAD1, TMEM165, FAT1, ZNHIT6, PHLDA2, LRP2, DDX17, TUBA1A, VBP1, RPS20, WSB1, SYCP3, CUL1, TRA2B, KPNA2, RPS13, REEP3, CD81, RAPGEF2, FUNDC2,
CBFB, RBBP7, SGK1, RPS11, RPS4X, DDX5, DSP, EEF1B2, DDX3X, MTCL1, PLP2, EIF2S2, MAK16, ANP32B, ABCG2, DHX15, RPL14, RPS17, WDR3, GJA1, CDK2AP1, TUBB6, IMPDH2, NAE1, FEM1B,
CHORDC1, BEX1, LRPAP1, RPS23, S100A11, FSCN1, PAWR, HMGN1, SERPINH1, UTP3, NFYC, TAX1BP3, RPS18, GNAI3, CNN2, SRSF7, LARP1, ACTN1, ADGRL2, C1QBP, WASF1, SPARC, HNRNPC, PABPN1, EIF3F,
GBP2, SLC25A3, ANXA3, BASP1, ACTG1, ZC3H11A, HSPH1, TSR1, WNK1, HSPA8, MORF4L1, TAF9, CLU, TOMM20, DDX39A, TBXT, CFL1, BUD31, ACTB, RPL5, RPSA, PLEKHG2, INTS5, CALM2, PCBP1,
LARP7, PHLDA1, AJUBA, CCNL1, RBMS1, TPM1, ACTC1, NME2, RNPS1, CDH1, RPL3, MYH10, HSP90AB1, HNRNPA2B1, GNL2, RPL7A, KDM1A, CNN3, MRFAP1, RPL9, PPP2R1A, ATP5PB, KRT18, MYADM, FGFBP1,
RAB6A, TMA7, FNTA, SRSF5, OTUD6B, DUSP6, MRPL39, RPL18A, UQCRC2, SLC2A1, PABPC1, EIF4H, TSC22D1, SPIN1
